# BRD-A24543851_nornicotine_A549_6.0_h_10.0_um

Organism: Homo sapiens
Source: Harmonizome dataset LINCS L1000 CMAP Signatures of Differentially Expressed Genes for Small Molecules
Set type: small molecule perturbation
Association: gene-small molecule associations by differential expression of gene following small molecule perturbation
Measurement: gene expression by L1000 assay

Increased expression (56):
1060P11.3 ACTG2 AKR1C3 ALOX5AP ANGPT2 AUTS2 BAX C1QA C1QB CALML3 CHAC1 CHI3L1 CORO1A CX3CR1 CXCL11 DIP2C DKK3 DPYSL3 FXYD6 GNLY GPM6B GPRC5B HPGD IDH2 IGKC
IQGAP1 JAM2 JCHAIN LAPTM5 LRRC17 MECOM MYL9 NRCAM PCCB PDZD2 PEG10 PLAU PLEKHM1 PODXL PTN RARRES2 RFTN1 RPS5 S100A2 S100A8 SCNN1A SNCA SNX7 SUPV3L1 TGFB3
TMEM176B TNFSF4 VPS72 ZIC1 ZNF589 ZNF91

Decreased expression (41):
KRT7, ADI1, HTATIP2, PLAGL1, AQP3, FOLR1, CSGALNACT1, SVIL, SLC2A3, ELF1, CLU, PHACTR2, AHR, PRAME, OSBPL8, LEF1, SGK1, LRRFIP1, EVL, MAGEA3, TRAPPC3, GTPBP8, TCN1, FGF13, S100P,
STOM, HOXC6, CPS1, IL6ST, LY6E, SLC4A4, WWP1, FGFR4, SPARC, HOXC10, TEX10, RARRES1, F5, DHRS2, DAPK1, RRP12
